Organism: Homo sapiens
Source: Harmonizome dataset Carcinogenome Chemical Perturbation Carcinogenicity Signatures
Set type: small molecule perturbation
Association: gene-small molecule perturbation associations by differential expression of gene following small molecule perturbation
Measurement: gene expression by L1000 assay

Increased expression (42):
- CSK (C-terminal Src kinase)
- PPARG (peroxisome proliferator activated receptor gamma)
- ABCC5 (ATP binding cassette subfamily C member 5)
- TXNRD1 (thioredoxin reductase 1)
- GSTZ1 (glutathione S-transferase zeta 1)
- HERC6 (HECT and RLD domain containing E3 ubiquitin protein ligase family member 6)
- INPP4B (inositol polyphosphate-4-phosphatase type II B)
- SIRT3 (sirtuin 3)
- UGDH (UDP-glucose 6-dehydrogenase)
- LCN2 (lipocalin 2)
- AXIN1 (axin 1)
- DYNLT3 (dynein light chain Tctex-type 3)
- ABHD4 (abhydrolase domain containing 4, N-acyl phospholipase B)
- ST3GAL5 (ST3 beta-galactoside alpha-2,3-sialyltransferase 5)
- HOXA10 (homeobox A10)
- ABCB6 (ATP binding cassette subfamily B member 6 (LAN blood group))
- PEX11A (peroxisomal biogenesis factor 11 alpha)
- DNMT3A (DNA methyltransferase 3 alpha)
- CYCS (cytochrome c, somatic)
- MAP7 (microtubule associated protein 7)
- HMOX1 (heme oxygenase 1)
- CBR1 (carbonyl reductase 1)
- NUCB2 (nucleobindin 2)
- CCNH (cyclin H)
- CTSL (cathepsin L)
- KCNK1 (potassium two pore domain channel subfamily K member 1)
- KEAP1 (kelch like ECH associated protein 1)
- LPAR2 (lysophosphatidic acid receptor 2)
- SQSTM1 (sequestosome 1)
- MYC (MYC proto-oncogene, bHLH transcription factor)
- NLRX1 (NLR family member X1)
- RIC8A (RIC8 guanine nucleotide exchange factor A)
- UROS (uroporphyrinogen III synthase)
- VGLL4 (vestigial like family member 4)
- PIK3C2B (phosphatidylinositol-4-phosphate 3-kinase catalytic subunit type 2 beta)
- SPINK5 (serine peptidase inhibitor Kazal type 5)
- PSMB10 (proteasome 20S subunit beta 10)
- CRCT1 (cysteine rich C-terminal 1)
- CPT1B (carnitine palmitoyltransferase 1B)
- HOXA10-HOXA9 (HOXA10-HOXA9 readthrough)
- TBP (TATA-box binding protein)
- CTR9 (CTR9 component of Paf1/RNA polymerase II complex)

Decreased expression (27):
HERPUD1, OXA1L, CASP7, FGFR4, IARS2, TRIB3, CNDP2, PECR, CCNB2, TLE1, GNAS, TM9SF3, ST6GALNAC2, GNA11, CCNB1, SMC4, ABT1, WASHC4, NLRP4, ALDH7A1, ZMIZ1, IGFBP7, CYP20A1, MATN4, PCF11,
LRRC49, TUBB6

Gene list: CRCGN012_HEPG2_24H:H08
BRD-K88965984 20.0 um perturbation at 24 h in HEPG2 (Carcinogenome)
